Organism: Homo sapiens
Source: Enrichr library RummaGEO DrugPerturbations 2025
Set type: genes differentially expressed after treatment with a drug or compound
Resource: https://rummageo.com/

Up-regulated or higher (1074):
AARS2, ABCF1, ABI1, ABL2, ABRAXAS2, ABTB2, ACHE, ACLY, ACOD1, ACOT9, ACP2, ACSL1, ACSL4, ACTN4, ACTR1A, ADAM19, ADAR, ADARB1, ADGRE1, ADM, ADORA2A, ADPRS, AGK, AGPAT3, AGTR1,
AHSA1, AIDA, AIFM2, AIM2, AK4, AKAP7, AKIRIN1, ALAS1, ALDH1A2, ANKIB1, ANKRD13A, ANKRD22, ANKRD33B, ANKS4B, ANTXR2, APIP, APOBEC3F, APOBEC3G, APOL1, APOL2, APOL3, APOL6, AQP9, ARAP2, ARFIP2,
ARFRP1, ARHGAP9, ARHGDIA, ARHGEF11, ARHGEF2, ARID4B, ARID5A, ARID5B, ARL2BP, ARL5B, ARL6IP5, ARL8B, ARLN, ARSI, ARTN, ASS1, ATG16L1, ATG3, ATP2A2, ATP6V0A2, ATP8B2, ATXN7, ATXN7L1, AVEN, AZIN2,
B2M, B4GALT1, B4GALT5, BACC1, BAG1, BAK1, BASP1, BATF2, BAZ1A, BAZ2A, BCL11A, BCL11B, BCL2A1, BCL2L13, BCL3, BCL9L, BHLHE22, BHLHE40, BIRC2, BIRC3, BLOC1S3, BLTP3A, BLVRA, BLZF1, BMAL2,
BNIP3, BPGM, BRCA2, BRD2, BRIP1, BRMS1L, BST2, BTC, BTG1, BTG3, BTN3A3, BZW1, C11orf96, C17orf58, C17orf67, C19orf12, C1orf122, C1R, C1RL, C1S, C21orf91, C2CD4B, C3orf38, C3orf52, C5orf15,
C5orf22, C8orf48, C9orf72, CALHM6, CAPRIN1, CARD16, CASP1, CASP3, CASP4, CASP7, CASP8, CASZ1, CBLN3, CBX4, CBX6, CCDC194, CCDC50, CCDC9, CCL14, CCL5, CCM2, CCM2L, CCNYL1, CCRL2, CCZ1B,
CD274, CD38, CD40, CD44, CD48, CD59, CD80, CD82, CDC26, CDC42EP2, CDC42SE1, CDC42SE2, CDC73, CDK16, CDK18, CDK7, CDKN2B, CDPF1, CDYL, CDYL2, CELF1, CFB, CFLAR, CGAS, CGNL1,
CHD8, CHI3L2, CHMP4B, CHMP5, CHST2, CIMAP1B, CKAP4, CLCF1, CLEC16A, CLIC4, CLIP1, CLN5, CLSPN, CMC2, CMPK2, CMTM6, CMTR1, CNDP2, COA1, COQ10B, COX17, COXFA4L3, CPEB2, CPEB4, CPNE8,
CRAMP1, CREB3L4, CREG1, CRYBG1, CSF2RB, CSRNP1, CSRNP2, CSTA, CTNNA1, CTNNBL1, CTSO, CTSS, CUL1, CXCL10, CXCL11, CXCL13, CYB5R3, CYBC1, CYLD, CYP27B1, CYTH1, DAPP1, DAXX, DBNL, DCAF1,
DCK, DCLK3, DCP1A, DECR1, DENND5A, DERL1, DESI2, DHX58, DLGAP4, DNAAF1, DNAJA1, DNAJA4, DNAJB6, DNAJC7, DNM1L, DOK7, DOT1L, DPEP2, DPP3, DRAM1, DSCAM, DSE, DTD1, DTNB, DTX2,
DTX3L, DUSP22, DUSP5, DYNC1LI1, DYNLL1, DYNLT1, EBI3, EDARADD, EDEM1, EDN1, EED, EEF1AKMT3, EFL1, EHBP1L1, EHD1, EIF2AK2, EIF4A2, EIF5, ELF4, ELMO2, ELOA, ELOVL7, ENDOD1, ENPP4, ENTPD7,
ENTREP3, EPM2AIP1, EPOP, EPSTI1, ERP44, ETS1, ETV3, ETV3L, ETV7, EWSR1, EXOC2, EXOC5, EXOSC10, FAM177A1, FAM20A, FAM222B, FAM228A, FAM32A, FBXO6, FBXO7, FCAMR, FCER1G, FERMT2, FFAR3, FGD2,
FGF22, FKBP3, FLOT2, FNIP2, FOSL2, FOXN2, FPGS, FRMD7, FSD1L, FSTL1, FUBP1, FUT4, FYCO1, FYTTD1, G0S2, G3BP2, GABBR1, GADD45G, GAK, GALNT2, GART, GBP1, GBP2, GBP4, GBP5,
GCH1, GCNT4, GDI1, GFPT2, GINM1, GLIPR2, GNE, GNG5, GNS, GOPC, GPAT4, GPBP1, GPC5, GPD2, GPR132, GRAMD1A, GRINA, GRIPAP1, GSDMD, GTF2B, GTF2E2, GTF2H3, GTPBP1, GTPBP4, GUCD1,
GYPC, GYS1, H2AC19, H3-3B, HAPLN3, HARS1, HAX1, HCFC1, HELB, HELZ2, HERC5, HERC6, HERPUD2, HES4, HES7, HEXIM1, HIF1A, HIVEP1, HIVEP2, HLA-A, HLA-B, HLA-C, HLA-DOB, HLA-E, HLA-F,
HLX, HMGCS1, HNRNPC, HOOK2, HPN, HPS5, HS3ST3B1, HSCB, HSH2D, HSPB1, ICAM1, IDO1, IER2, IER5, IFI16, IFI27, IFI35, IFIH1, IFIT2, IFIT3, IFIT5, IFITM1, IFRD1, IGF1R, IGF2BP3,
IGFBP3, IGFBP6, IGSF8, IKBKG, IL10, IL10RA, IL12RB1, IL15, IL15RA, IL18R1, IL20RB, IL2RA, IL32, IL4R, IL7, IL7R, IMPA1, INO80D, INSIG2, INSL3, IRAK4, IRF1, IRF2, IRF4, IRF7,
IRF9, ISG20, ISOC1, IST1, ITGA1, ITGB8, ITPKC, ITPR3, JADE2, JADE3, JAK1, JAK2, JAK3, JMJD7, KANSL3, KCNE1, KCNE5, KCNH8, KCNJ2, KCNK15, KCTD14, KCTD9, KDM2A, KIAA0040, KIAA0319L,
KIAA1191, KIF1B, KIF5B, KLF3, KLF5, KLF6, KPNA3, KPNB1, KRT7, KYNU, L2HGDH, LACTB, LAD1, LAG3, LAMB3, LAMP5, LAP3, LARP4, LARP4B, LBP, LDAF1, LDHA, LHFPL6, LIG4, LILRB4,
LIMK2, LMBR1, LMNB1, LONRF1, LPAR4, LPCAT3, LRCH3, LRP12, LRP8, LRRFIP2, LYN, LYSMD2, MAD2L1BP, MAIP1, MAOA, MAOB, MAP1LC3A, MAP3K13, MAP3K5, MAPK11, MAPK1IP1L, MAPKBP1, MARCHF3, MARCHF7, MARCKS,
MARK3, MAT2B, MCL1, MCOLN2, MEAK7, MED10, MED13, MED15, MED17, MEFV, MESD, MESP1, METTL1, MGAM2, MGRN1, MICAL2, MICB, MIER1, MIIP, MLH1, MLKL, MLLT11, MLLT6, MMAA, MMP12,
MMP28, MN1, MOB1B, MOGAT2, MOV10, MOXD1, MPDU1, MPZL1, MRPL17, MRPL44, MRTFA, MT1E, MT2A, MTHFD2, MUC1, MVP, MX1, MX2, MYH11, MYH7, MYH9, MYL12B, MYL5, MYO10, MYO1G,
MYT1, N4BP2L1, NADK, NAMPT, NAPSA, NBPF8, NCDN, NDP, NDUFS2, NECTIN2, NEMP1, NEO1, NEURL3, NEXN, NFATC2IP, NFE2L1, NFE2L2, NFIL3, NFKB1, NFKB2, NFKBIA, NFKBIB, NFKBIE, NFKBIZ, NHLH1,
NHLRC3, NIBAN1, NINJ1, NKAIN1, NKX3-1, NLRC5, NMI, NNMT, NOD2, NPLOC4, NPPC, NR4A3, NRAS, NRP2, NT5C2, NT5C3A, NTN1, NUB1, NUDCD1, NUFIP2, NUP153, NUP62, NUP98, OAS1, OAS2,
OASL, OGDH, OGFR, OGFRL1, OPTN, OR2A25, ORM1, OSBPL9, OSR2, OTUD4, PALM2AKAP2, PANK2, PANK4, PANX1, PARP10, PARP12, PARP14, PARP9, PATL1, PAX3, PCGF5, PCNX1, PDCD10, PDCD1LG2, PDE4B,
PDGFRL, PDHX, PDIA3, PDPN, PFN1, PGAM4, PHF11, PHF5A, PHLDA2, PHLPP2, PI3, PI4K2B, PIGX, PIM2, PIM3, PIP4K2C, PITPNB, PLA1A, PLA2G2C, PLAA, PLAGL1, PLAGL2, PLEKHG2, PLEKHG3, PLEKHO1,
PLGRKT, PLSCR1, PLSCR4, PML, PMP22, PNKD, PNPT1, PNRC1, POLR1B, POMGNT1, PPDPF, PPM1K, PPP1CB, PPP1R15B, PPP1R18, PPP1R8, PPP2R2A, PPP3CC, PPTC7, PRDM1, PRDM8, PRELID3B, PRICKLE3, PRPF3, PRPF38B,
PRRG4, PRRT2, PRSS23, PSD3, PSMA1, PSMA2, PSMA3, PSMA4, PSMA5, PSMA6, PSMB10, PSMB2, PSMB4, PSMB8, PSMB9, PSMD14, PSME1, PSME2, PSMF1, PTGER4, PTGIR, PTPN1, PTPN2, PTPN20, PTPN23,
PTPRA, PTPRJ, PTX3, PVR, PXT1, QNG1, QTMAN, R3HDM4, RAB11A, RAB12, RAB18, RAB21, RAB29, RAB2B, RAB35, RAB39A, RAB8B, RABGGTA, RAMP1, RAP1B, RAP2C, RAPGEF2, RASL11A, RASSF8, RBBP9,
RBCK1, RBM17, RBM43, RBM7, RBMS1, RBMXL1, RC3H2, RDH14, RDX, RELA, RELB, REXO1, RFTN1, RFX2, RFX5, RGS16, RHBDD1, RHBDF2, RHBDL3, RHEBL1, RHOC, RHOG, RIGI, RIMOC1, RIPK1,
RIPK2, RMC1, RNASEH2A, RNF114, RNF144B, RNF19A, RNF19B, RNF24, RNF31, RNF34, RNF4, ROBO1, RORA, RPS6KC1, RRAGC, RSAD2, RSPRY1, RSRP1, RTCB, RTP4, RUNX2, RWDD2B, S100A11, SAMD9, SAMD9L,
SAMSN1, SAP18, SAP30BP, SAR1A, SAV1, SBNO2, SBSN, SCAMP3, SCG3, SCN1B, SCO2, SCPEP1, SCYL3, SDC4, SDE2, SEC14L2, SEC14L3, SEC23B, SEC24A, SEC61G, SECISBP2, SECISBP2L, SECTM1, SELENOI, SELENOS,
SELENOW, SERPINA1, SERPINB1, SERPINB7, SERPINB9, SERPING1, SERTAD1, SESTD1, SF1, SF3A1, SF3B2, SFR1, SGCB, SGPP2, SIL1, SINHCAF, SLAMF1, SLAMF7, SLC15A4, SLC1A2, SLC1A3, SLC23A3, SLC25A25, SLC25A28, SLC25A37,
SLC2A6, SLC30A1, SLC30A4, SLC30A7, SLC31A2, SLC35H1, SLC37A1, SLC38A1, SLC38A5, SLC39A6, SLC39A8, SLC41A2, SLC44A1, SLC71A1, SLC9A8, SLCO3A1, SLFN12, SLK, SMARCA1, SMARCA5, SMARCD1, SMCHD1, SMCO2, SMIM12, SMIM3,
SMURF1, SNW1, SNX10, SNX20, SNX27, SOCS2, SOCS3, SOD2, SOX30, SOX5, SP100, SP140, SP140L, SPAG1, SPART, SPATC1, SPHK1, SPINDOC, SPPL2A, SQOR, SRC, SRF, SRGN, SRI, SRP54,
SRRT, SRSF12, SRSF4, SS18, SSB, SSTR2, ST3GAL2, ST3GAL4, STAP2, STARD4, STARD6, STAT1, STAT2, STAT3, STAT4, STAT6, STIMATE, STK17A, STK24, STK26, STOM, STRIP2, STRN3, STX11, STX16,
STX17, STXBP3, STYK1, SUPT6H, SYMPK, SZRD1, TAB2, TAB3, TAF1A, TANK, TAPBP, TBC1D22B, TBC1D9, TBK1, TDRD7, TENT5A, TFEC, TFG, TFPI2, TGIF2, TGM2, TIA1, TIFA, TINF2, TJAP1,
TJP2, TLE1, TLK2, TLR3, TM9SF4, TMED7-TICAM2, TMEM140, TMEM150B, TMEM151B, TMEM171, TMEM185B, TMEM237, TMEM41A, TMEM47, TMEM50A, TMEM62, TMEM63B, TMEM72, TMEM87A, TMPRSS13, TMSB10, TMX1, TNFAIP1, TNFAIP2, TNFAIP3,
TNFAIP6, TNFAIP8, TNFRSF9, TNFSF10, TNFSF13B, TNIP1, TNIP2, TNIP3, TNNT2, TNPO2, TNRC6A, TOP1, TOR1A, TOR1B, TOX4, TP53INP2, TPD52, TPI1, TPM3, TRADD, TRAF1, TRAF3IP2, TRAFD1, TRANK1, TRIM21,
TRIM22, TRIM25, TRIM26, TRIM5, TRIM56, TRIP10, TRIP4, TRPC4AP, TRPM4, TSC22D2, TSFM, TSPAN33, TSR3, TTC14, TUBA1C, TUBB, TUBB6, TUBE1, TUT1, TVP23B, TXLNA, TXN2, TXNDC9, UBA1, UBA6,
UBB, UBC, UBE2E1, UBE2E2, UBE2J1, UBE2L3, UBE2L6, UBE2N, UBE2Z, UBE3C, UBP1, UBQLN2, UBR1, UBR4, UBXN2A, UBXN4, UGCG, ULBP2, ULK2, UNC93B1, USO1, USP11, USP12, USP15, USP18,
USP25, USP33, VAMP5, VASN, VAV2, VEGFC, VILL, VMA12, VMA22, VMP1, VPS29, VRK2, WARS1, WBP4, WDFY1, WDR45, WFDC2, WHAMM, WSB1, WTAP, XAF1, XRN1, YEATS2, YME1L1, YRDC,
YWHAG, ZBTB10, ZBTB17, ZBTB5, ZC3H12A, ZC3H7A, ZC3H7B, ZC3HAV1, ZC4H2, ZDHHC13, ZDHHC18, ZDHHC9, ZFHX2, ZFYVE26, ZGPAT, ZKSCAN2, ZMIZ2, ZNF200, ZNF24, ZNF267, ZNF280C, ZNF462, ZNFX1, ZNRF2

Down-regulated or lower (935):
DOK2, EVI2A, SLC26A2, ZNF780A, CEP131, PTGS1, PROC, MS4A6A, ZNF561, PLXNB2, CXADR, LMTK1, NLRC4, PITHD1, ODF2, ADORA3, COMMD3-BMI1, C2CD2, PLD6, KCNH8, RPS10-NUDT3, ERLIN2, NSMF, COL23A1, ATP6V0A1,
MYC, HS2ST1, PIKFYVE, OPHN1, TGFBR2, UBASH3B, ZNF548, ITFG2, LYPLAL1, C20orf96, VMA21, MBTD1, DNAAF10, STARD9, TBC1D9B, NUDT3, ZNF616, MACROH2A1, KAT6B, SETDB2, BRI3BP, MYCBP, ARHGEF9, OTULINL, AUNIP,
CLEC5A, EIF4B, SYNE1, GGA2, LRATD2, PPM1L, KLHL36, TULP4, NOXA1, XPOT, ARHGAP18, LSM14B, NR3C2, SDC2, CD9, VPS26B, DNMT3A, CEBPA, GPR82, COL8A1, GCHFR, EYA2, SPG21, HS3ST1, ABHD12,
SYNGAP1, ZNF768, SLC35B2, ZDHHC7, PPAN-P2RY11, CHST13, INSR, UAP1, MYO7A, SLC22A5, TANC2, RCAN2, SLC45A4, GNAQ, NBEA, PGPEP1, TRIT1, RAB4A, NLRP1, QPRT, ZC3H13, JMY, SAC3D1, JAML, LRRC4,
RAB42, PDK3, PTPN22, NOTCH3, ZNF329, UBAC1, FAM168B, PSIP1, PLOD1, ADCY7, SH3RF1, GPRIN3, LIMD2, RNF168, PDXDC1, ENPP7, COQ6, PLXDC2, MERTK, KBTBD7, RAD51AP1, ANKRD50, NACA2, PCYOX1, PLEKHH3,
SGK1, ELMOD2, COG2, LLGL2, ARHGAP4, ECHDC1, ENOSF1, SLC45A3, ATP8A1, POU3F1, LRPAP1, SPATA12, ACOT13, MCM4, BEX3, ABHD15, TIPE3, PAFAH2, CBL, SAMD13, ZNF106, NSD2, IL16, APEH, ATG16L2,
PLAC9, FAXDC2, WDR91, DIS3L2, NCOR2, ACE, EIF4EBP1, TFAP4, WDR11, CORIN, PCMTD2, STX7, PBX3, FBLN2, ADGRB3, INIP, CMBL, GAPT, GSDMA, AP4M1, ADHFE1, ABLIM3, CD302, ZFP3, CTNNBIP1,
ZBTB14, GRAMD4, TTC3, ZNF567, ARMC7, ATRN, GON7, ZNF428, SOCS4, WDR35, MIS18BP1, CARD9, TPST2, PRAM1, ZNF419, SNRNP200, ARL5A, GAS7, CEP128, TNFRSF21, ZNF568, GOLIM4, S100B, CCN3, SAMD1,
QKI, INAFM2, ZNF250, DLL1, FOXRED2, C1orf162, FCGRT, SLC40A1, C1QTNF9, CAMK1, MGAT5, OSGEP, AAK1, BLVRB, GRAPL, ABI3, HOMER3, PDZD8, IFT172, ERP27, CHID1, SYAP1, ZNF808, UHRF1, FES,
RASA3, PLEC, AK1, TGFBI, COTL1, POLD1, POMT2, ALOX5, TRMT9B, CLEC19A, GLMP, IMPA2, ZZEF1, TM7SF3, CALHM2, APPL2, HSPA14, ZNF641, SYT6, DISP1, SLC4A7, SLC6A4, NFATC3, GALNT1, TBC1D14,
MLEC, DAB2, MAPKAP1, RNF44, ALDH3B1, GPATCH2L, MAPK13, DPEP2, GASK1B, KIF16B, DOCK5, HVCN1, PMEPA1, CPNE3, SKAP2, SH3PXD2A, ZSWIM7, FTL, CMTM7, ASGR2, ABHD6, PHOSPHO1, FAH, AIF1, ANTXR1,
TTC13, MAN2A2, ZNF503, SLC26A11, RAB3IL1, HCLS1, ACY1, LHX9, MRC1, XYLT1, ZNF10, PCSK6, AKAP11, TMEM170B, AGO1, APOF, HSP90B1, CLOCK, MFNG, EPHB3, PRPS1L1, HSD17B4, CDR2L, UBE2G1, FHOD1,
CAPZB, ZCCHC14, CATSPER1, PFKFB2, DHX57, GALNT15, PCARE, LGMN, TK2, QARS1, DOP1B, PTDSS1, SLC23A1, AGO3, RALGAPA2, MMD, MCM7, SSBP2, ABCC5, PDF, DUSP7, TRAK1, SATB1, LRRC8D, TBC1D5,
BIN1, FTO, RAB33B, HLA-DMB, PRKACB, PPIP5K2, TMEM273, PDK4, SPTLC3, ERCC1, CCDC18, CIITA, SNU13, TMEM37, ARL6IP4, TCHP, PCCA, NCKAP1L, MAPRE2, ZBTB48, RGS10, CCDC152, POLR1A, PPARG, TDP1,
ZNF331, PALD1, ARHGAP35, WDR81, PTPN18, MAF, NPL, SLC36A1, RGS12, PRPF8, LMO2, LAPTM5, DYRK1B, ACOX2, TMC8, APOBR, RBL2, LZTFL1, MBNL2, RGS18, HEXB, ATP7A, LARP1B, TPBGL, GPR152,
ADORA2B, ARHGAP9, PTGR3, CARHSP1, PIK3R1, RBBP7, TIPE1, SNX30, CHCHD6, MAP4K3, CERK, PRG2, H3C7, TBC1D2, DPY19L3, KLHDC8B, HECTD1, PARVG, PPOX, SLC6A20, FAM53B, UQCC5, NT5DC2, RNF130, GSTT2B,
PLA2G4F, TMEM243, RSRC1, GAL3ST4, GNG7, QTGAL, H2BC15, TGFB2, DHRS3, STXBP4, GPX1, KLF7, ATF7-NPFF, ASAH1, KIAA0513, GPCPD1, GPC1, CAPRIN2, CSF1R, LURAP1, RPEL1, SLC38A6, SACS, ZNF836, JAKMIP2,
LGR4, CUX2, GDF15, CD22, SMKR1, RNF187, ASRGL1, SLC46A1, ANKRD42, HIRIP3, MGAT4A, PLPPR3, HERC1, SPATA32, STRA6, ACP5, COPZ1, EEPD1, CEP41, GPR155, SLC7A8, NUDT5, LONRF3, TP53RK, GMPS,
RHOD, DPCD, ZDHHC14, ABI2, HOOK3, CELSR2, ARRB2, ANOS1, TPP2, FRMD4B, CDK19, PCDHB11, FGD4, TSEN54, ZMYM3, PRPF38B, KIAA1143, SHPRH, THRA, THADA, GNAS, PMFBP1, GLCCI1, HADH, GAN,
BRCA1, SNX1, GAB3, RDH10, IFT122, NRP1, RBP1, VSIR, SPATA7, TXNRD3, ST3GAL6, LDLRAD4, HLA-DMA, ZNF582, XPO7, SLC35F6, RASAL1, ZMIZ1, ERCC2, SH3BP4, BIVM, DNAAF5, ENOX1, TMEM67, SCTR,
ERMAP, ABAT, CAMKK1, ZNF615, RNF141, IFT140, CARD14, CCDC148, CYBRD1, YLPM1, REX1BD, YPEL3, ZNF589, ANAPC15, MPIG6B, SSRP1, SPCS3, DGKD, LCA5, GRID1, MRC2, SLC7A6, TPCN1, PLA2G12A, PIK3IP1,
PRRC1, SLC27A1, PAQR4, WWP1, C1D, FOS, ELMO1, CHURC1-FNTB, CPOX, RUVBL1, SLC37A2, H2AZ2, CEBPD, MBNL3, VASH1, CCDC15, KCNC3, LCLAT1, P3H1, ZNF575, TM6SF1, VAT1, FBLN5, TMT1A, NHSL2,
EVI5, SNCA, SUFU, GGA1, RCBTB2, PEAK3, LILRB5, LAMTOR4, CCNY, ZBTB44, MYO9B, NDUFB10, PCNT, RASL10A, TACC1, HHEX, B4GAT1, CLN8, ATPSCKMT, FN1, FCHO2, SNRPD3, ANKH, CANX, RNASE6,
TNRC6B, ESAM, SNX5, DIP2C, HACD2, THYN1, PLCB1, AHCY, SH3TC1, DRC10, TMEM183A, ZBTB11, TOPORS, DYNC2H1, TMEM201, RPS4Y2, MRO, CMTM4, CD28, FLII, JMJD8, PLXNC1, TNFRSF11A, ABCB4, VTI1B,
AP2A2, POLE3, UBE4B, POLD2, KCNE3, DOCK10, HDAC5, IER5L, ARRDC2, ARB2A, SYK, CNTROB, ACACB, EPAS1, H1-1, SASH3, SMAD6, SLC9A2, GPAM, MAP3K3, APBB1IP, LTA4H, INPP5D, HPS3, SKI,
RNF128, NAB2, TMED10, MMS22L, NUMA1, TLR5, ATP5IF1, DNAL1, KCNC4, SOCS6, CLIP4, FCRL1, DEF6, EIF2AK4, METTL22, HS3ST2, CD109, PPP3CA, TECR, RIMKLA, RASSF2, TMEM86A, TBCD, SOWAHD, NEK4,
EIF2D, ZNF704, REPS2, PI4KA, PCDHB16, KLHL24, MTOR, CENPW, REDIC1, NUDT1, CHST14, CCDC9B, FFAR4, SLC46A3, SNX29, CBX1, IFT52, MPZ, GRK6, HAUS8, SYNJ2BP, RXRA, PAQR5, USF2, FAM117B,
PTPMT1, MAZ, ZHX3, NT5C1B-RDH14, SORL1, DEPTOR, MAP3K2, ARHGAP39, MXD4, NFIA, PTGFRN, DCLRE1C, PEAR1, TRERF1, CELSR1, MTMR10, CIAO1, FOXN3, CD180, TXNDC16, USP8, TBC1D22A, MCOLN1, SSX2IP, INPP4A,
FNDC9, ZNF551, MRTFB, ZNF577, ARHGAP22, ABCD3, ATM, COQ2, KCTD7, H4C15, FUCA1, TMEM245, GPNMB, HGSNAT, DOCK11, TCFL5, SAMM50, BOD1L1, TP53INP1, SNX13, CASTOR2, REV3L, CD101, PRSS51, BAIAP2,
CD93, GSN, IL17D, TXNDC12, TMIGD3, DNPEP, IAPP, AHNAK, PDCD6, BTBD2, MAML3, ACOT11, DAAM1, RFC5, TACC3, SNX24, PCBD2, IQCE, DYM, SEPSECS, CPSF1, NISCH, PHKA2, DAGLB, HTRA1,
FLRT1, TLE3, DUSP28, RUVBL2, ITGA4, GNPDA1, GAS2L3, TRIO, REEP4, PRRC2B, TIAM1, SGSH, GMCL1, CALU, BTF3L4, ZFP36L2, SERPINB11, TMC6, SHB, CACNA2D3, TUBGCP2, CALM2, CABLES1, GABPA, PYGL,
MTMR12, KIF20B, PRNP, HPCAL1, GALC, GLCE, FGD5, FCGR3B, PGBD5, PRELID3A, PARP2, STK11IP, NPTX1, HNRNPCL1, OLFML3, AKR1A1, TBC1D24, STK32C, ARHGAP21, SRPK2, DENND4C, ZNF511, LYL1, PAQR8, FAM78A,
RNPEPL1, VPS13D, BPTF, PTPRN, MNMIP1, ERCC6L, TBXAS1, RNF166, SGPL1, CEP43, TSPAN15, APMAP, ZYG11B, LINGO3, UBXN11, CORO1C, MPEG1, PKP4, GPD1L, ARL4C, RAP1A, OR52N2, SLCO2B1, STX10, ERP29,
TTYH3, SHPK, DOCK2, GLYAT, VEGFB, CYTH3, PHYHIP, ATP6AP2, CD163L1, TGFBR1, ZNF227, MS4A14, TP53BP1, AP1B1, CYB5D1, NOAZFP, TCF7L1, CLTB, FAT4, RMND5A, EFCAB11, SPIRE1, NBAS, C3orf62, ZSCAN18,
CCSAP, TLR6, SMARCA2, NCAPD3, DNMT1, CAMK1D, MFSD1, SNTA1, EFR3B, ACSF2, TET3, CTR9, RIN3, HR, PYCARD, ZNF652, CLEC1B, TSHZ1, ADAMTS8, SELENOP, EIF4EBP2, NUP85, GCNT1, MELTF, RTL6,
ZNF420, JRK, RHOBTB1, KIAA0930, DDX46, POLM, GLP2R, CAMK2G, PELI2, CRTAP, PLCXD1, DDX41, BBS9, BICD2, AMPD2, SLC22A15, ITGB5, WDR7, GPR34, TIMP2, COIL, USP49, RNF125, ATG4C, CLN3,
PIP4K2B, DENND11, ARPIN-AP3S2, TXNRD2, XPNPEP3, FBXW9, SPNS1, ZNF711, KIAA0232, CKAP2, HAT1, FRAT2, POLA1, SIK2, ZNF395, ZNF703, IDH2, MYOM1, DGCR6L, ABHD2, ZNF883, KCNAB2, PCM1, ZBTB4, ERCC6,
SIMC1, DNMBP, EVI2B, PVALB, ARHGDIB, MEF2C, ATPAF1, PECAM1, C16orf54, GATM

Set: GSE166920 6 V 4 ADALIMUMAB HUMAN
Study: GSE166920
